Organism: Homo sapiens
Source: Harmonizome dataset NIBR DRUG-seq U2OS MoA Box Gene Expression Profiles
Set type: drug perturbation
Association: gene-drug perturbation associations by differential expression of gene following drug perturbation
Measurement: gene expression by RNA-seq

Increased expression (92):
MT2A, KISS1, CTSB, MT1E, NNMT, MRPL13, TIMP1, RPL37, HRNR, RPL19, RPL13A, RPLP2, CD63, EIF4EBP1, C19orf33, RPL31, RPL28, RPL23, RPL15, NPC2, GPX4, RPL18A, HMGA1, RPL3, RACK1,
SERF2, ITGB5, ZNF221, GLRX, RPS10, RPL38, FAU, RPL18, RPL4, RPLP1, RPL36, RPL27A, OCIAD2, PFDN5, ATF4, NBEAL1, BLOC1S1, EEF1D, CST3, CCN2, RPL7A, MYL12B, RPL12, SCG5, RSL24D1,
SSR4, IL18, WDR45, ATP5MC2, NOP53, RPS5, NUPR1, RPL35, RPS8, COX5B, ATP6V0B, TGM2, RPS9, ITM2C, RPS15A, LRP10, APRT, FES, RPS18, MT1H, TXNIP, RPS11, RPS3, C12orf57, RPL11,
RPS15, MZT2A, UBC, ATRAID, RPS16, ERGIC3, LRRC8A, NENF, UXT, COX7C, RPS4X, DDTL, MT1X, RPL9, SUN3, CASP4, ZNF90

Decreased expression (41):
DHRS2 RRM2 COTL1 JPT1 TMSB4X TPI1 EDN2 PRDX1 PDLIM1 MYL6 TFDP1 TPM1 REXO2 FSCN1 S100A10 HNRNPA2B1 VPS72 XRCC6 HNRNPD HSPB1 STEAP3 POLR2E DNAJC5 CRABP2 CDKN2D
LOC112694756 CENPM KRT75 DTYMK CCT7 PKM RBM3 UBE2C UBL4A COL1A1 CTNNBL1 PGK1 LMNA PTMA CALB2 HNRNPAB

Set: S0-EE-YEL3_10uM
Dose=10uM, N-(4-{5-[3-(Acetylamino)phenyl]-2-(2-Aminopyridin-3-Yl)-3h-Imidazo[4,5-B]pyridin-3-Yl}benzyl)-3-Fluorobenzamide, allosteric AKT inhbitor targeting AKT1 (Novartis, 56965952)
Link: https://pubchem.ncbi.nlm.nih.gov/compound/56965952
